Short Polyglutamine Tract Preferably GSE140963 2
Mus musculus, Enrichr library RNAseq Automatic GEO Signatures Mouse

Study: GSE140963
Set type: genes differentially expressed between conditions of a GEO RNA-seq study

Up-regulated or higher (250):
Adamts1, Cxcl15, Cxcl16, Fxyd4, Lilrb4a, Mark1, Pnlip, Mmp12, Gpr84, Krt87, Rdh10, Vcp-rs, Gsdmc2, Mpzl2, Cnfn, Gm8276, Sirpa, Ifi44, Prox1, Ccl22, Gulo, Pglyrp1, Aoc1, Cd74, Ctss,
Npas2, Clec7a, Ms4a7, Cpe, Tenm4, Nebl, Ly6d, Slc5a8, Ecm1, Obp2a, Apoc1, Pglyrp4, Defa22, Fer1l4, Wfdc18, Sptlc3, Svs5, Cadps, Them5, Pstpip2, Lrrc15, Gm12888, Slc12a2, Ly6a, Golga7b,
Defa23, Slco1b2, S100a14, Zc3h12c, Sema3f, Jcad, Gm8281, Defa17, Defa5, Sprr2b, Ctnnd2, Rnase1, Nampt, Adcy1, Sva, Gsta3, Sp6, Cxcr4, Glul, Slc40a1, Stra6, Psapl1, Emp2, Teddm1b, Sprr2a1,
Krt73, Pak3, Cxcl5, Sirpb1c, Apoc2l, Defa32, Adamts4, Lilrb4b, Vill, Kcnmb2, Ankfn1, Oas1a, Defb6, Krt36, Pdcd1, Sprr2a2, Gabrb3, Nlrp1b, Cybb, S100a6, Ido1, Defa21, Notum, Pla2g2f, Dsg1a,
Clic6, Scart2, Ceacam10, Krt86, Tacstd2, Krt16, Defa37, Eif5al3-ps, Krt34, RP23-234F23.1, Lgals3bp, Defa24, Bex1, Gm5436, Mpeg1, S100a8, Calm4, Npl, Hrh3, Prom2, Bcl2a1a, Trf, Ikzf1, Anxa3, Muc15,
Hrnr, Cxcl2, Acod1, Kel, Atp10a, Lingo1, Ighv1-72, Defa36, Dtx4, Arhgap6, Lgals3, Krt81, Gm7862, Mgst1, Ltf, Mt4, Tmem229b, Mmd, Cyp2e1, Dlx3, Anpep, Defa2, Igkv17-127, Csf3r, BB114814,
Bmp2, Inpp4b, Tchhl1, Lrp2, Clu, Speer4b, Nupr1, Defa41, Fam90a1b, Hacd4, Cck, Kprp, Defb10, Adcy8, Krt6a, Kif26b, Sftpd, Laptm5, Clec4n, Map3k8, Tmprss11e, Optn, Sbspon, Zfp708, Bcl2a1b,
Evx1, Lce6a, Ggt1, Plxdc2, Fcgr2b, Iqub, Rab6b, Ggt7, Cacna1i, Nucb2, Rhou, S100a9, Krt6b, Gykl1, Alx3, Prex2, Coch, Kcnq1, Dkk2, Apcdd1, Cgnl1, Lcn2, Defa34, Gm14744, Ighv1-12,
Foxa2, Isyna1, Npy4r, Trem2, Spp1, Lgmn, Defb50, Net1, Cd44, C1qa, Brinp1, Kng2, Sptssb, Anxa1, Trmt112-ps2, Otop1, Cmbl, Gabrp, Apoe, Krt84, Oas1g, Atp6v0d2, Gpa33, C4bp, Rasgef1a,
Gm5641, Nos2, Eddm3b, Sncaip, Igkv6-14, Krt27, F3, Hsd17b3, Rbms3, BC048546, Svs4, Dpysl3, Spin2c, Ism1, Slc16a12, Sprr5, Ccn5, Igkv4-59, C4b, Scara3, Slc1a2, Fetub, Igsf11, Gm7887, Gm8603

Down-regulated or lower (250):
4930519G04Rik, 9530002B09Rik, A130010J15Rik, Aadacl4fm4, Aass, Ace, Acrv1, Acsl1, Adhfe1, Adm2, Agpat1, Agr2, Ahcyl2, Akr1b1, Akr1b10, Aldh18a1, Aldh1a2, Aldh1l2, Aldh2, Aldh7a1, Anxa6, Arfgef3, Arhgap8, Arid3c, Armcx2,
Armcx3, Armcx6, Asb16, Asns, Atf6, Atp6v1c2, AW011738, Azgp1, B4galt4, BC003331, BC021891, BC030870, Bcas3, Bhlha15, Bkgd, C1rb, C1rl, C1s2, Cav2, Ccl21b, Cdc25a, Cgref1, Chid1, Clec2d, Col4a6,
Copz2, Cracdl, Crebl2, Ctnnal1, D16Ertd472e, D630045J12Rik, Dagla, Degs2, Depdc5, Deptor, Dgka, Dnah11, Dnajc10, Doc2b, Drg2, Dync1i1, Edem2, Eef1akmt3, Ehhadh, Elfn1, Elobl, Emcn, Exph5, Fam114a1, Fam169a,
Fcgbpl1, Fgf1, Fgl1, Ficd, Fkbp11, Fkbp2, Flvcr2, Fndc3b, Fuca1, Fut8, Fut9, Gale, Galnt17, Gbf1, Gcat, Gcdh, Gfus, Gjb2, Glb1l3, Gm11223, Gm13394, Gm14173, Gm14586, GM28048, Gm29808,
Gm3336, Gm3555, Gm37009, Gm5763, Gm5835, Gm5900, Gm6736, Gm6750, Gm9174, GM9747, Gmds, Gmppa, Gmppb, Gnmt, Golm2, Gpha2, Gprc6a, Gsdma, Gsdma2, H2ac1, Hdgfl3, Hpgd, Hspa13, Idh2, Il11ra1,
Il1r2, Irs1, Kcnma1, Kpna2rt, Krtcap2, Kyat3, Lamtor2, Limch1, Llph, Llph-ps2, Lman1, Ly75, Lysmd1, Lyz3, Macrod1, Majin, Man1a, Mansc1, Mcfd2, Mcoln2, Mcoln3, Me2, Mme, Mpdz, Mr1,
Msra, Mt1, Mt2, Neu1, Nkain1, Nrip3, Or7g17, Ormdl3, Os9, Osbpl10, Pate9, Pbsn, Pcca, Pdcd4, Pde8b, Pdia6, Pecr, Pgm3, Phyh, Pias2, Pink1, Plaat3, Plac8, Plcb4, Plcg2,
Plekha4, Plekho1, Plpp5, Pmm2, Ppa1, Ppm1e, Ppp2r5b, Ppp3ca, Ppt1, Prdx6, Prdx6-ps2, Preb, Prkce, Prkrip1, Prom1, Pycr1, Pycr2, R3hcc1l, Rab27b, Rab3a, Rab3d, Rcn1, Rpl3-ps1, Rpl30-ps9, Rragd,
Rspo2, Sec11c, Sec24d, Sh3bgr, Sh3yl1, Slc17a9, Slc25a30, Slc33a1, Slc38a10, Slc4a11, Slc9a2, Slc9a9, Slco4c1, Smim14, Sms, Sord, Spink8, Spry1, Srp54a, Tfec, Tgm4, Tiam2, Tmed3, Tmem214, Tmem248,
Tmem39a, Tmem42, Tmem45a, Tmem45b, Tmem97, Tmod4, Tmprss2, Tnnc2, Tor2a, Tox, Tpst1, Tst, Ttc39a, Ttc7b, Tulp2, Txndc11, Uba5, Ufl1, Upk1b, Washc2, Wfs1, Xpot, Zbtb10, Zcchc17, Zfp9
